# Etoposide-188 mg/kg in Corn Oil-Rat-Kidney-3d

Organism: Rattus norvegicus
Source: Enrichr library DrugMatrix
Set type: genes differentially expressed in rat or human cells and tissues after a compound
Resource: https://ntp.niehs.nih.gov/drugmatrix/

Up-regulated or higher (303):
Rab11b, Hipk1, Cldn7, Hmgn1, Mgp, Hoga1, C1qc, Slc6a13, Psma1, Acads, Fmo1, Bsg, Gatm, Ppp1cc, Pttg1ip, Rps10, Mrps5, Macrod1, Ube2b, Nap1l4, Pdk2, Slc25a10, Eif4a1, Cnot2, Akr1b1,
Egf, Slco1a1, Pck1, Zbtb7a, S100a16, Cltrn, Smtn, Hdac6, Lamtor2, Ldha, Rfwd3, Odc1, Mag, Prom1, Cxcl11, Suclg1, Rpl10a, Rab29, Serpina3c, Acaa2, Rmdn3, Minpp1, Eif2s2, Bri3, Swi5,
Snx5, Csrp1, Ctss, Nr0b2, Mrps7, Mat2b, Uso1, Ovca2, Pecr, Creg1, Exosc4, Plod2, Slc22a2, Atp1b3, Churc1, Cox5a, Gc, Hnrnpa1, Tmlhe, Pcbp4, Slc7a7, Nherf1, Dab2ip, Btf3, Mrpl46,
Atp1b1, Spp2, Bzw1, Cldn3, Ncbp1, Sult1a1, Vps29, Slc13a2, Zmat2, Gclm, Atp5mc2, Cnpy3, Mapk6, Canx, Tst, Immt, Gnptg, Kdelr1, Arf5, Gnmt, Upb1, Farsb, Msrb1, Ppfia4, Tmem65,
Ptgds, Trir, Bckdk, Itprid2, Arhgap27, Alb, Ddc, Nisch, Atp6v1h, Atp2b1, Selenop, Echs1, Tm9sf1, Arf4, Ahcy, Mettl3, Dstn, Slc49a4, Pnp, Spp1, Psmd3, Pnpla2, Eif5, Pmpca, Dohh,
Dpp7, P4hb, Apoc1, Myh9, Chst10, Cubn, Hmga2, Cisd1, Chd1l, Wdr1, Eps8, Lamp2, Rnf19a, Nat8f3, Rpl10, Nr1d2, Dnaja2, Eif3g, Ndufs7, Fhl1, Anp32a, Tagln2, Slc37a4, Adora3, Etnk1,
Usp2, Septin4, Txndc12, Copb2, Slc25a3, Stx7, Ces1c, Use1, Slc6a8, Acsm2, Cdc50a, Plec, Csad, Hp, Tuba1b, Nlrp6, Tpt1, Hrg, Cd63, Nlgn2, Tmbim6, Zfc3h1, Psmc5, Vps51, Tns1,
Cib1, Glod5, Mpst, Bcas2, Etf1, G3bp2, Psmd12, Psmd4, Hprt1, Pyroxd2, Folr1, Pabir1, Rps3a, Guk1, Rraga, Cstb, Umod, Ctsh, Pxmp4, Ccng1, C1qb, Itgb1, LOC120102456, Ppp3r1, Tnfrsf12a,
Gsta2, Chpt1, Coa5, Rhoa, Rpl32, Emc3, Hnrnpk, Acadvl, Cops9, Ldhal1, Ctsd, Prodh1, Slc27a2, Khk, Psma6, Purb, Xylb, Acss2, Retsat, Sptbn1, Eif4g2, Popdc2, Pbld1, Slc35e3, Stmn1,
Ezr, Dhtkd1, Adh1c, Herpud1, Cdkn1a, Plcg1, HIST1H4B, Slc35b4, Tmed10, Rad23b, Sox18, Srsf11, Mrpl43, Gpm6a, Fbxo9, Cdh1, Pxmp2, Rtl8a, LOC690109, Ca2, Cpt1a, Mrps35, Dpp4, Epcam, Gnb1,
Abhd14b, Lrpap1, Itm2c, Cyp2e1, Uap1l1, Fkbp5, Atp6ap2, Cyp1a1, Atp5f1d, Gpx3, Wdr12, Sccpdh, Aspg, Tmed9, Rab2b, Acta2, Tmed2, Cryz, Gldc, Dmgdh, Plekhb2, Mrpl28, Tacr1, Spsb1, Tnfsf12,
Wdfy1, Fxyd2, Ghdc, Tmem252, Gamt, Cyp4b1, Ak4, Rnf5, Nedd4l, Rack1, Apoe, Wbp2, Ttc1, Ctsl, Adi1, Higd2a, Rps20, Klf9, Mecp2, Agxt2, Atp6v1c1, Fam120a, Tsc22d3, Pex11a, Ccni,
Lama1, Gstm1, Macroh2a1

Down-regulated or lower (297):
Abhd17c, Acaa1b, Acadm, Acat1, Acot13, Actr10, Acy1, Acyp1, Adamts1, Adprs, Adtrp, Afg3l2, Ak3, Akr1a1, Akr7a3, Alas2, Aldh6a1, Amacr, Anapc11, Ankrd13c, Apcs, Apoo, Arl1, Arpc1a, Aspa,
Atf3, Atp5f1a, Atp5mc1, Atp5mc3, Atp5po, Atp6v0b, Atp6v0e2, Banf1, Bex3, Bkgd, Bmal1, Bnip3l, Bola3, Btg2, Bud31, C18h18orf32, Calb1, Calm3, Calml4, Ccl2, Cdc42, Cebpd, Chchd3, Chmp5, Ciao2a,
Clpx, Cmbl, Cndp1, Col6a1, Comt, Coprs, Copz1, Cotl1, Cox7a2l, Cox7b, Cpeb4, Crtap, Crym, Ctdsp1, Cwc27, Cx3cl1, Cxcl12, Cxxc5, Cyb5a, Cycs, Dao, Dcxr, Defb1, Depp1, Dis3l,
Dnaaf9, Dnajc15, Dram2, Dusp7, Echdc2, Eci3, Eef1b2, Ehd1, Elovl1, Emc2, Ephx2, Erlin1, Esd, Fads1, Fahd1, Fahd2a, Fbln5, Fbp1, Fbxw5, Flna, Fmc1, Fos, Fth1, Fuom, G0s2,
G6pc1, Gadd45a, Galnt11, Gbe1, Gchfr, Gclc, Gem, Ggh, Glb1, Glmp, Glul, Gng13, Gprc5c, Grhpr, Grn, Gspt1, Gsta3, Gstp1, Gstt3, Gucy1b2, H1f0, Haao, Hadh, Hao2, Hexa,
Hikeshi, Hnrnpm, Hsbp1, Hspa8, Hspe1, Idh3g, Idi1, Ier2, Igfbp5, Irf2bpl, Jun, Junb, Kcna2, Kgd4, Klc1, Krt7, L3hypdh, Lactb2, Lamp1, Lamtor4, Lcp1, LOC302085, Lrp2, Ltap1, Maf,
Mal2, Manba, Marcks, Mccc1, Mcee, Mesd, Mgst1, Micos10, Mif, Mpc1, Mrpl15, Mrpl41, Mrpl53, Mrps12, Mrps23, Mrps25, Msmo1, Mtch2, Mtx2, Ndel1, Ndrg1, Ndufa10l1, Ndufa5, Ndufb10, Ndufb5,
Ndufv2, Nedd8, Nid2, Nrep, Nudt16l1, Osgin1, Pacc1, Pah, Palm2akap2, Papss1, Park7, Pcbp1, Pccb, Pdzk1ip1, Pgam1, Phb2, Pkig, Plac8, Plpbp, Pnrc1, Ppa1, Ppif, Prdx1, Prodh2, Prph,
Psma2, Psmb3, Psmc1, Psph, Ptcd3, Ptpn11, Rab11fip3, Rac1, Ran, Rbp1, Ren, Rexo2, RGD1561181, RGD1564906, RGD1565157, Rhoc, Rida, Rpl12, Rpl23, Rpl39, Rpl6, Rps11, Rps6, RT1-Da, S100a4,
Sae1, Samm50, Sdcbp, Sdhb, Selenof, Serp1, Sf3b2, Sft2d1, Skap2, Slc16a1, Slc22a1, Slc22a18, Slc25a25, Slc25a52, Slc3a1, Slc44a4, Slc6a18, Slc7a12, Smagp, Snw1, Snx2, Sod1, Sostdc1, Sparc, Spcs3,
Sptlc1, Srsf5, St3gal6, Sult1c2a, Sumo3, Tagln, Tardbp, Tbca, Tcea3, Tff3, Tfrc, Tgm2, Tgoln2, Thnsl2, Timm10, Tmem126a, Tmem14c, Tmem176a, Tmem183a, Tmem204, Tmem256, Tmem50a, Tnfsf13, Tpcn1, Tram1,
Trap1, Trim35, Tsc22d1, Tsku, Tspan3, Tubb4b, Txn1, Txnip, Tyrobp, Ugdh, UGT1A6, Uqcrc2, Vdac2, Vdac3, Vegfa, Washc3, Wdr83os, Wfdc2, Zfand6, Zfp36, Zfp36l1, Zfp36l2
